Gene list: Mecp2 KO mouse GSE8720 sample 2417
Species: Mus musculus
Database: Enrichr library Gene Perturbations from GEO
Study: GSE8720
Set type: genes differentially expressed after knockdown, knockout, mutation or overexpression of the named gene
Resource: http://www.ncbi.nlm.nih.gov/geo/

Up-regulated or higher (246):
0610040A22Rik, 1110002L01Rik, 1110019D14Rik, 1110050P16Rik, 1300002E11Rik, 2010004M13Rik, 2210039B01Rik, 2310010J17Rik, 2610005L07Rik, 2610319H10Rik, 2810001A02Rik, 2810001G20Rik, 2900006B11Rik, 2900054C01Rik, 3830612M24, 4432414F05Rik, 5430421B17, 5830408B19Rik, 6230424C14Rik, 9330121K16Rik, 9330159M07Rik, 9630001P10Rik, A230072C01Rik, A630052C17Rik, A730054J21Rik,
Abtb2, Acadl, Ackr1, Actn2, Adgrd1, Afap1l1, Aga, Ank, Ankrd6, Armc7, Atosa, Atp2b3, B130034C11Rik, B3gnt2, B830007D08Rik, B930095G15Rik, BB182297, BB211804, Bbs9, Bcl2, Bclaf3, Bend5, Bmper, C030008P14Rik, C030034I22Rik,
C8g, Cachd1, Ccser1, Cd302, Cdc50b, Cdrt4os1, Cep78, Cfap126, Cfap95, Chd7, Clybl, Cntn3, Cntn4, Cntnap4, Col4a1, Col4a2, Cpne6, Cracdl, Crispld2, Csgalnact2, Ctso, Cyp4v3, D030063E12, D11Ertd80e, D13Ertd324e,
D1Ertd75e, Ddx4, Disp3, Dusp11, Dusp4, E130110O22Rik, Eif2s3y, En2, Exoc3l, Fads1, Fbxl21, Flrt3, Focad, G0s2, Galnt18, Gm10336, Gm10699, Gm10796, Gm15706, Gm16386, Gm17597, GM2485, GM5085, Gm7334, Gm9958,
Gnb1l, Gpc6, Gpr6, Gtf3a, Haus1, Id1, Ier3, Iftap, Igf2bp2, Ippk, Itgb7, Jpt2, Jun, Kank1, Kank4, Kctd16, Kifc3, Krt12, Lbr, Ldlrad3, Lekr1, Lgi2, LHFP, Lmo1, LOC100505208,
LOC553089, Lonrf1, Lrp12, Lrp1b, Lrrc1, Lrrc4, Lrrc8b, Lrrtm1, Lsamp, Lxn, Ly96, Mab21l1, Map2, Map3k20, Minar2, Mir100hg, Mkln1os, Mlph, Mpped2, Mre11a, Mtmr7, Myrip, Nova1, Npc1l1, Nrsn1,
Nup37, Ovgp1, Parp8, Pbx3, Pcbd1, Pcdh11x, Pcdh7, Pcdh8, Pced1b, Pdcd11, Pde1b, Perp, Pfas, Pgm1, Pgm3, Piwil2, Plaat1, Plekha8, Plppr5, Pls1, Pnck, Pnma2, Ppp2r2b, Prom1, Prorsd1,
Rab39b, Rab4a, Rai2, Ralyl, Ramp1, Rbfox1, Rbm3, Retsat, Rhob, Rhobtb1, Rimbp3, Rnf182, Rnpc3, Rps4l, Rras2, Rtl5, Sack1d, Sash1, Scamp1, Sdk1, Sdsl, Sec24d, Serac1, Sgce, Sh3gl3,
Shisa2, Sipa1l2, Skp2, Slc22a23, Slc24a3, Slc6a7, Smad2, Smad3, Snapc1, Snhg26, Snord104, Spag1, Sparcl1, Spsb4, St6galnac5, St8sia2, Stxbp5l, Sulf2, Szrd1, Tac4, Tango6, Tdp1, Tgfbr3, Thap3, Tmem123,
Tpd52l1, Triap1, Trp53bp2, Tunar, Txndc16, Unc5b, Wipf1, Yy2, Zbtb16, Zfp119a, Zfp119b, Zfp27, Zfp39, Zfp420, Zfp458, Zfp654, Zfp748, Zfp775, Zfp874b, Zkscan16, Znrf3

Down-regulated or lower (353):
1110046J04Rik, 1500032P08Rik, 1700040D17Rik, 1700085D22Rik, 2610027H17Rik, 2810043O03Rik, 4832441B07Rik, 4933438K21Rik, 5730411F24Rik, 6720407P12Rik, 7530414M10Rik, 8030447M02Rik, 8030494B02RIK, 9130022E09, 9330177L23RIK, 9630010G10Rik, 9630028H03Rik, A130094D17Rik, A430027H14Rik, A730009L09Rik, A730046G19Rik, Abcg2, Abhd18, Ablim3, Ackr4,
Adamts4, Adamts1, Adap1, Adcy8, Adcyap1, Adgra1, Adgrb2, Adgrl1, Adipor2, Afp, Ago4, Agrn, Ahnak2, AI480624, Alpk2, Amz1, Angel1, Ankrd34b, Aplp1, Apoa2, Apol7a, Arhgap6, Arl4c, Asb4, Atp2a3,
Atp7a, AU016916, AU018740, AU023617, BC017158, BC037039, BC046401, Bend3, Bmal1, Bmp8a, Bscl2, C130068B02Rik, C79242, Ca11, Cacnb1, Carmil3, Carns1, Ccdc146, Cd151, Cd200, Cd99l2, Cdca7l, Cdca8, Cdh11, Cdk20,
Cdkl1, Cdkn1a, Chd3, Chic2, Chrd, Ckap4, Ckmt1, Cldn34c1, Cnih2, Coch, Comtd1, Cox4i2, Cox6b2, Cpne9, Crlf1, Crygs, Ctif, Cyp2s1, D630030B22Rik, D9Wsu90e, Dact1, Dgki, Dhrs11, Dnah7b, Dsel,
E430010N07Rik, Eaf2, Emilin2, Endou, Ephx2, Eva1c, F2r, Fabp7, Fahd1, Fam193a, Fam219aos, Fam78b, Fbxl18, Fbxo17, Fhit, Fhl2, Fkbp1b, Fndc4, Foxp4, Foxs1, Fxyd4, Fxyd7, Fzd10os, G530011O06Rik, Gabra4,
Gask1b, Gatd1, Gbp10, Gchfr, Gipc2, Gm10762, Gm13889, Gm14169, Gm19531, GM19729, Gm19816, Gm2897, Gm3373, Gm4793, Gm5859, Gm6297, Gm6860, Gng3, Gpat2, Gpr26, Gprin2, Gpx7, Grk5, H2bc22, H2bc4,
H3c14, H3c15, H4c2, H4c3, Hapstr2, Hfe, Hnmt, Hrh3, Hspb1, Ift70a1, Igfbp6, Ikzf4, Ints11, Itga3, Kazald1, Kdm6b, Khdrbs3, Klf7, Klhl13, Krt1, Krt32, Laptm4a, Ldha, Ldoc1, Lgals3,
Lhfpl5, Tbx1, Lmcd1, Lnx1, LOC100040377, LOC100045292, LOC100135765, LOC100504348, Lrfn4, Lrp10, Ly6e, Macrod1, Malat1, Gckr, Mapk4, Mcam, Mctp1, Mdfi, Med16, Mir138-2, Mlf2, Mroh2a, Mrps26, Msh6, Mtrr,
Muc15, Myadml2, Mybphl, Myo16, Nadsyn1, Ndp, Ndrg2, Necab2, Nectin2, Nhlh2, Nhsl2, Nipsnap3b, Nlrp10, Npr2, Nqo2, Nr1h2, Ntrk2, Nudt1, Olig1, Oma1, Orai1, Otoa, Pacrgl, Pak4, Parvb,
Pcbp4, Pcdh19, Pcdha10, Pcdhb15, Pcp4l1, Pcsk7, Pgm2l1, Phlda3, Pkp2, Plcd3, Plcxd3, Pmel, Podxl2, Ppm1j, Ppp1r18, Prkcd, Prl2c3, Ptpn4, Ptprn, Qser1, Rab26, Rab34, Rab37, Rabggta, Rcn2,
Reep3, Relb, Relt, Ret, Rflnb, Rhov, Rimkla, Rnaset2b, Rnd1, Rnf112, Rnf168, Rph3a, Rps6ka6, Rtel1, Rtn3, Samd12, Scin, Sec14l2, Selenop, Sertad4, Sertm1, Sf3a3, Sh2d5, Shisa4, Silc1,
Slc10a3, Slc16a6, Slc16a7, Slc29a3, Slc2a6, Slc39a5, Slc41a2, Slc46a1, Slc4a2, Slc6a1, Slco5a1, Slitrk2, Slitrk5, Smim45, Smpdl3a, Snta1, Snx7, Sobp, Sowahc, Sox11, Spa17, Sparc, Spef1l, Spx, Srp54b,
St8sia3, Sumf1, Syce1, Sycp1, Sycp3, Tbc1d16, Tbl1x, Th, Tle5, Tmem116, Tmem132d, Tmem191, Tmem97, Tmtc1, Tnfrsf12a, Tnnc1, Tns2, Tor4a, Tpo, Trim68, Trmt10a, Trpv2, Tshb, Tspan17, Tspo,
Tubb2b, Tubb3, Tubb4a, Ube2t, Uchl1, Unc119, Ung, Vars1, Vasp, Vcl, Vsig8, Whamm, Wnt16, Wwtr1, Xkr6, Xlr3b, Xlr4c, Zc3h18, Zcchc12, Zfp160, Zfp423, Zfp52, Zfp593, Zfp593os, Zfp667,
Zfp90, Zfp937, Zic1
